# CPC012 MCF7 6H-BRD-K89626439-10.0

Organism: Homo sapiens
Source: Enrichr library LINCS L1000 Chem Pert
Set type: genes differentially expressed after treatment with a drug or compound
Resource: https://clue.io/

Up-regulated or higher (24):
ACO2, ADH5, ANXA2P2, ASRGL1, BUB1, C2CD5, CACNG5, CCND2, CIRBP, EDA, EI24, EIF3M, GUF1, HBB, HDC, ITGB6, KLK13, LOXL1, MFNG, RNF34, RPA2, SMNDC1, TMEM144, TRIM13

Down-regulated or lower (14):
TUBB6 SSTR3 ANO10 NQO2 SERPINB13 KLHL21 HLF HLTF RPL18 ASGR1 SLC38A6 PLXNA1 SYNRG FKBP4
